Organism: Homo sapiens
Source: Enrichr library LINCS L1000 Chem Pert
Set type: genes differentially expressed after treatment with a drug or compound
Resource: https://clue.io/

Up-regulated or higher (98):
- UCP3 (uncoupling protein 3)
- NPY (neuropeptide Y)
- WSB1 (WD repeat and SOCS box containing 1)
- ALDH3A1 (aldehyde dehydrogenase 3 family member A1)
- HUNK (hormonally up-regulated Neu-associated kinase)
- NEU2 (neuraminidase 2)
- ID3 (inhibitor of DNA binding 3)
- LIMK2 (LIM domain kinase 2)
- PRAMEF11 (PRAME family member 11)
- AGER (advanced glycosylation end-product specific receptor)
- ATP6V0A1 (ATPase H+ transporting V0 subunit a1)
- HSPG2 (heparan sulfate proteoglycan 2)
- ST8SIA3 (ST8 alpha-N-acetyl-neuraminide alpha-2,8-sialyltransferase 3)
- HTR3A (5-hydroxytryptamine receptor 3A)
- TAF6 (TATA-box binding protein associated factor 6)
- ADCY9 (adenylate cyclase 9)
- NPAS1 (neuronal PAS domain protein 1)
- DCAF11 (DDB1 and CUL4 associated factor 11)
- MSX1 (msh homeobox 1)
- PRNP (prion protein (Kanno blood group))
- IER3IP1 (immediate early response 3 interacting protein 1)
- NPHS1 (NPHS1 adhesion molecule, nephrin)
- KLK13 (kallikrein related peptidase 13)
- ARHGAP19 (Rho GTPase activating protein 19)
- ATP6V0E1 (ATPase H+ transporting V0 subunit e1)
- KIF22 (kinesin family member 22)
- EPS15 (epidermal growth factor receptor pathway substrate 15)
- MFNG (MFNG O-fucosylpeptide 3-beta-N-acetylglucosaminyltransferase)
- NUDT7 (nudix hydrolase 7)
- KCNQ2 (potassium voltage-gated channel subfamily Q member 2)
- LDLRAP1 (low density lipoprotein receptor adaptor protein 1)
- TP53AIP1 (tumor protein p53 regulated apoptosis inducing protein 1)
- IGLL1 (immunoglobulin lambda like polypeptide 1)
- CYP2R1 (cytochrome P450 family 2 subfamily R member 1)
- PRDM5 (PR/SET domain 5)
- KIR3DL1 (killer cell immunoglobulin like receptor, three Ig domains and long cytoplasmic tail 1)
- PPIA (peptidylprolyl isomerase A)
- KCNJ3 (potassium inwardly rectifying channel subfamily J member 3)
- LMO4 (LIM domain only 4)
- WSB2 (WD repeat and SOCS box containing 2)
- IQCH (IQ motif containing H)
- LAMP2 (lysosome associated membrane protein 2)
- XK (X-linked Kx blood group antigen, Kell and VPS13A binding protein)
- LILRB3 (leukocyte immunoglobulin like receptor B3)
- PMEPA1 (prostate transmembrane protein, androgen induced 1)
- WASHC3 (WASH complex subunit 3)
- ITGB4 (integrin subunit beta 4)
- CYP1A2 (cytochrome P450 family 1 subfamily A member 2)
- TCP11L1 (t-complex 11 like 1)
- NFIB (nuclear factor I B)
- RETSAT (retinol saturase)
- NRXN3 (neurexin 3)
- CGA (glycoprotein hormones, alpha polypeptide)
- NABP2 (nucleic acid binding protein 2)
- NEUROD6 (neuronal differentiation 6)
- ASAP2 (ArfGAP with SH3 domain, ankyrin repeat and PH domain 2)
- PPID (peptidylprolyl isomerase D)
- ZBTB24 (zinc finger and BTB domain containing 24)
- CCDC7 (coiled-coil domain containing 7)
- EID1 (EP300 interacting inhibitor of differentiation 1)
- CTAG2 (cancer/testis antigen 2)
- TCF12 (transcription factor 12)
- NOX4 (NADPH oxidase 4)
- ALOX5AP (arachidonate 5-lipoxygenase activating protein)
- JUN (Jun proto-oncogene, AP-1 transcription factor subunit)
- NOS2 (nitric oxide synthase 2)
- DYNC1LI2 (dynein cytoplasmic 1 light intermediate chain 2)
- RREB1 (ras responsive element binding protein 1)
- KLHL20 (kelch like family member 20)
- ATP2B1 (ATPase plasma membrane Ca2+ transporting 1)
- PTPRC (protein tyrosine phosphatase receptor type C)
- SYNRG (synergin gamma)
- ZFAND5 (zinc finger AN1-type containing 5)
- WNT7A (Wnt family member 7A)
- HOOK2 (hook microtubule tethering protein 2)
- TCF3 (transcription factor 3)
- NPAS2 (neuronal PAS domain protein 2)
- TM4SF1 (transmembrane 4 L six family member 1)
- COCH (cochlin)
- IL22RA1 (interleukin 22 receptor subunit alpha 1)
- NR3C1 (nuclear receptor subfamily 3 group C member 1)
- TMEM161A (transmembrane protein 161A)
- PHC1 (polyhomeotic homolog 1)
- KIF15 (kinesin family member 15)
- RENBP (renin binding protein)
- APOA1 (apolipoprotein A1)
- NR4A3 (nuclear receptor subfamily 4 group A member 3)
- WFDC8 (WAP four-disulfide core domain 8)
- SHTN1 (shootin 1)
- FPGS (folylpolyglutamate synthase)
- AFF1 (ALF transcription elongation factor 1)
- KAT8 (lysine acetyltransferase 8)
- HNRNPA3 (heterogeneous nuclear ribonucleoprotein A3)
- PPFIBP2 (PPFIB scaffold protein 2)
- ANO10 (anoctamin 10)
- TAF1D (TATA-box binding protein associated factor, RNA polymerase I subunit D)
- PTPN22 (protein tyrosine phosphatase non-receptor type 22)
- ID4 (inhibitor of DNA binding 4)

Down-regulated or lower (153):
EPHB1, PSMD2, GADD45A, GNPDA1, NNT, ALX3, DDX3X, DAXX, ABCF1, GPR135, LYRM1, ICAM1, CEP135, ASPN, HSPH1, ERVMER34-1, AUP1, ADM, PTK2B, CCN2, CYP2A7, PSMC6, EML3, ESS2, SORBS3,
CD3G, ESPL1, DDX19A, AICDA, DHRS2, TIMP2, CEP83, ARID5B, ARL3, CRYZ, ASPHD1, CCDC40, CLEC4M, EXOC3, YJU2, CST1, RHOV, ELF5, ANGPTL2, NUS1P3, CREBBP, FXYD5, AASS, ABHD2, STAT5B,
TSR3, NOP16, ARL4D, ALDH4A1, CALM1, DNAJC4, USP14, CYP4A11, TASOR2, SLC25A14, CBFB, FBXL12, CASP3, TCERG1, DNAJA3, CAPZB, FOXC2, CHI3L1, CCHCR1, CREBL2, PHGDH, ARIH2, HESX1, ANKRD36BP2, SH3BP5,
IGHM, ATXN7L1, JADE2, NMT1, MAPKAPK2, EED, DDR1, JMJD6, RECK, BTC, C8A, COL8A1, AMDHD2, ANKRD55, CDC42BPA, ATPAF2, APOC4, AP3S2, CTF1, IKBKE, KHDC4, CRLF2, ASGR2, CREB3, COPS7A,
CTNND1, CROCC, CRBN, HTATSF1, DSCR4, CLP1, CHIC2, BRCA2, ZNF586, CYLD, EGFR, GRIN2C, COL9A2, CALML5, CAMK1G, MELK, CCT8, GET1, KLHL21, CALCA, BCAT2, CCND3, HEG1, AIMP2, AP1M2,
SCP2, HROB, FBXO38, ADAM10, DEPDC5, FKBP4, SFN, CD84, PSPH, CD28, STAT3, BABAM2, SQOR, BAIAP3, CCL5, FTCD, GATA3, ASH1L, CARMIL1, ADCY10, ANO2, BNIP3L, TWF2, FOXG1, BNC1,
SMNDC1, CD86, DEGS1

Set: CPC013 HA1E 6H-BRD-K11795542-10.0
